Organism: Mus musculus
Source: Enrichr library Microbe Perturbations from GEO
Set type: genes differentially expressed after infection
Resource: http://www.ncbi.nlm.nih.gov/geo/

Up-regulated or higher (253):
1200016E24RIK, Stmp1, Acot7, Acta2, Actb, Actg1, Ager, Alas2, Alox5ap, Anxa2, Anxa3, Anxa5, Ap1b1, Aqp5, Arf1, Arhgdib, Atf4, Atp5f1b, Atp5mc3, Atp5me, Atp6v0c, Bud31, Calr, Ccl6, Ccnd1,
Cct6a, Cd81, Cd9, Cdkn1a, Cfl1, Chchd1, Chchd2, Chia1, Chi3l1, Chil3, Chordc1, Cks1b, Cldn5, Clec1b, Clu, Col3a1, Col4a1, Col4a2, Col6a3, Cox5a, Cox5b, Cox6a1, Cox6b1, Cox6c, Cox7a2,
Csrp1, Cstb, Ctla2a, Ctla2b, Ctnnb1, Ctps1, Ctsc, Ctsd, Ctsh, Ctsz, Cxcl15, Cyba, Cyc1, D17H6S56E-5, Dap, Dbi, Dnaja1, Dnajb1, Dynll1, E430024C06RIK, Ech1, Eef1a1, Egfl7, Eif4a1, Eif5a,
Elob, Elovl1, Errfi1, Fabp5, Fasn, Fbp2, Fdps, Flna, Fn1, Fth1, Ftl1, Gapdh, Gclc, Gm10221, Rps18-ps6, Gm12481, Gm16374, Ubb-ps, GM19420, Gm3150, GM3601, Gm5526, Gm6788, Gm8225, Gng11,
Gng5, Gpihbp1, Gyg1, H2az1, H2bc13, Hba-a2, Hbb-b1, Hbb-b2, H2ac23, Hmgcs1, Hmgn1, Hmox1, Hopx, Hp, Hsp90aa1, Hspa1b, Hspa5, Hspa8, Hspd1, Hspe1, Icam1, Id1, Idi1, Il18r1, Il1b,
Il33, Itgb2, Klf2, Klf4, Kpna2, Krt19, Krt8, Lcn2, Ldha, Lgals1, Lgals3, LOC100044627, LOC100504949, LOC630855, Loxl1, Lrg1, Lrrc59, Ly6a, Lyz2, Manf, Mcfd2, Mcl1, Mcm2, Mdh2, Mgp,
Mki67, Morf4l2, Mt2, Mthfd1, Myl6, Myl7, Myl9, Naa38, Naca, Napsa, Ndnf, Ndufa1, Nme2, Npc2, Nr1d1, Nrgn, Oaz1, Oaz1-ps, P4hb, Pcna, Pcolce, Pf4, Pfn1, Pgk1, Phlda1,
Plin2, Pmp22, Polr2l, Ppbp, Ppia, Ppib, Prdx1, Psmb3, Psmb7, Ran, Ranbp1, Rbm3, Retnla, Rnh1, Rpl15, Rpl39, Rpl41, Rpl7a, Rplp0, Rplp1, Rps14, Rps16-ps2, Rps17, Rps2, Rps26,
Rps3a1, Rpsa, S100a10, S100a11, S100a8, S100a9, S100g, Saa3, Scd1, Scgb1a1, Serp1, Serpina3n, Sftpa1, Sftpb, Sftpc, Sftpd, Sgk1, Slc25a5, Slfn4, Snx3, Snx7, Spp1, Srgn, Suclg1, Tagln,
Tagln2, Taldo1, Tax1bp3, Tceal9, Hc, Tcp1, Tgm2, Thbs1, Timp1, Tma7, Tmem256, Tmem88, Tmsb4x, Tnfrsf12a, Tpm4, Tuba1a, Tuba1b, Tubb5, Tubb1, Tubb2a, Tyrobp, Uba52, Ube2n, Uqcrc1, Vcp,
Vdac2, Xbp1, Ywhah

Down-regulated or lower (347):
Il2, Jund, Cebpa, Adgrf5, Capns1, Cd99, Tppp3, Egr1, Snhg8, Cavin2, Scgb3a2, Tef, Tsc22d3, Sh3bgrl, C78339, Dennd2b, Ankrd13a, Kit, Spon1, C4b, Tgtp1, Rpl18a, Gm10335, H2-Eb1, Cat,
Ddx17, Calcrl, Tspan4, Rpl17-ps10, Gbp2, Myadm, Arhgef1, Paip2, Tnxb, Neat1, Ccn2, Pcolce2, Igfbp6, Rgcc, Stk4, Ltbp4, Ywhab, Aldh6a1, Gas6, Txnip, Serping1, Sqstm1, Mylip, Ramp2, Nr1d2,
Fau, Mknk2, Adgre5, Ddx5, Serinc3, Igtp, Gstm1, Abca1, Rps20, Nfkbia, Vegfa, Rpl36a, Aplp2, Pdgfa, Ndfip1, Selenow, Aqp1, Aldh1a1, Lamp2, Tmt1a2, Spock2, Prx, Rpl17, Laptm4b, Cyp2s1,
Tns1, Tmbim1, H2-K1, Lrrc8b, Tnn, Arhgef26, Tmem100, Jup, Lyve1, 1200015M12Rik, Scgb3a1, Ces1d, Rpl22, H2-Aa, Lrrc58, Cd47, Depp1, Selenop, Pakap, BC094435, Tgfbr3, Cd24a, Gm19579, Hnrnpul1, Pdzd2,
Sema3c, Msn, Dynlrb2, Cnbp, LOC100503721, C1s1, Gm6402, Pcbp2, Clec14a, Rpl11, Cirbp, Tmem204, Arhgef3, Bpifa1, Rps11, Ubl3, Ifit3, Dcxr, Sema3g, Bmpr2, Csgalnact2, Ier3, Fmo1, Fos, Crip1,
Gnai2, Rps29, Gsta4, Map1lc3a, Ypel3, Scn7a, Rps24, Gbp2b, Ddx3x, Cbr2, Ogn, Reck, Timp3, Iigp1, Selenbp1, Rps7, Sptssa, Rhob, Tjp1, Fmo3, Tbx2, Dazap2, Ehd4, Ahnak, Selenok,
Rpl21, Rgl2, Gstp1, Pltp, Gpm6a, Clec1a, Zfp503, Lmo7, Inmt, Cd74, Uqcrh, Pls3, Tapbp, Lrat, H3f5, Ephx1, Tmt1a, Cyp2f2, Rabac1, Rnf145, Scd2, H2-Q7, H2-L, Rps19, Gzma,
Cdc42bpg, Rras, Arrdc3, Gprc5a, H1f2, Lbh, Gm10268, Srsf5, Adgrg6, Cyp2a5, Cyb5a, Scel, Dyrk2, Wars1, Tmcc3, Kdr, Crip2, Aldh2, Cnn2, Fmo2, Sumo1, Apoe, Irf2bp2, AW112010, Psmb9,
Eif4a2, Tmbim6, Akr1a1, Ifitm1, Vim, Plpp3, Grem2, Adrb2, Higd1c, Eef2, Mpeg1, Ctdsp1, Mamdc2, Ctdspl, Cyp1a1, Klf11, Cav2, Rps21, Ear2, Snx2, Adh1, Slc43a3, Tspan12, Smarca2, Gimap8,
Fendrr, Phldb2, Rgs2, Dcn, Inpp5k, Aplnr, Rpl14, Igfbp5, AU021092, Ahr, Cyp4b1, Serinc1, Alas1, Sparcl1, Ripply3, Tek, Serpina3g, Xdh, Gabarapl1, Cav1, Tprg1l, C1qa, Atp5pf, Hnrnph2, Thbd,
Tmt1a3, Tspan2, Csf1r, Eva1b, Gm12191, Cadm1, Rpl37rt, Matr3, H2-D1, Sod1, Pgrmc1, Bag1, Slc34a2, Cst3, Cyp2b10, H2-Ea, Bmp6, Mtus1, Nupr1, H3f3b, Myh14, Cdh1, Mat2b, Myzap, Ivns1abp,
Hspb1, Postn, Gsn, Myo1b, Rpl35a, Hipk3, Irf1, Rpl13a, Npnt, Ccl5, Gm4076, Rps27a, Cd82, Gbp7, GM19558, Pkd1, Rpl28, Myh10, H2-Ab1, Dpysl2, Cxcr4, Tspan13, Kitl, Fnbp1l, Septin4,
Dusp1, Wfdc2, Dpt, Nherf2, Gstt1, Elovl5, Prdx6, Gpx3, Map7d1, Clic5, Mapk3, Tm4sf1, H2az2, AU020206, Sptan1, Ace, Ccl8, Myl12b, H2-T23, Gvin1, Hpgd, Mgst1, Nrp1, Camk2n1, Itga8,
Vamp8, Abca8a, Rps27rt, Gimap4, Zfp36l1, Ndst1, Gsta3, Pon1, Rnase4, Gucy1b1, Ptprb, Tns3, St8sia4, Ppp1cb, B2m, Scnn1a, H1f0, Ccni, App, Glul, Jcad, Pkd2

Gene list: Nippostrongylus brasiliensis_mouse_lung_GDS2024_microbe:144
Study: GDS2024
